# NNC-55-0396

Organism: Homo sapiens
Source: Enrichr library LINCS L1000 Chem Pert Consensus Sigs
Set type: genes differentially expressed after treatment with a drug or compound
Resource: https://maayanlab.cloud/sigcom-lincs/#/Download

Up-regulated or higher (236):
AACS, ABCC3, ABHD4, ACAT2, AGA, AGR2, AKR1A1, AKR1B10, AKR1C1, AKR1C2, AKR1C3, ALCAM, ALDH2, AMDHD2, ANKRD10, APOD, AREG, ARHGEF2, ARMCX3, ASNS, ASS1, ATF3, ATF4, BHLHE40, BTG1,
CANX, CAPG, CBLB, CBS, CCL20, CCNB1IP1, CCNG2, CD163, CD55, CEBPB, CEBPG, CEMIP, CHAC1, CHI3L1, CHIC2, CHST15, CLCN7, COPA, CRELD2, CSTB, CTH, CTSE, CYP1A1, CYP1B1, CYP27A1,
CYP51A1, DDIT3, DDIT4, DEPP1, DHCR24, DHCR7, DNAJB9, DNAJC12, DSG3, DUSP4, EBP, EDEM1, EEF1D, EFNA1, EIF1, EIF2AK3, EIF3L, EIF4EBP1, ELOVL5, ELOVL6, ENO2, EPHB3, ERP29, FABP4, FADS1,
FADS2, FASN, FBN2, FDFT1, FDPS, FKBP11, FMO3, FMOD, FOXN3, FOXO3, GDF15, GEM, GFPT1, GNPDA1, GPX4, GRB10, GSTA1, GTF2IRD1, GTPBP2, HBP1, HERPUD1, HLA-B, HMGCR, HMGCS1, HMOX1,
HNMT, HS3ST2, HSD17B7, HSPA13, HYOU1, IDI1, IGFBP2, INHBA, INSIG1, IRS2, ISG20, ITGA10, ITGB4, JMJD1C, JUND, KDM3A, KLHL24, KRT14, KRT15, LAMB3, LDLR, LGALS4, LRIG1, LSS, LTBR,
LY96, MAGED1, MAGED2, MAN2A1, MANF, MBNL2, MCOLN1, MGP, MINDY1, MLPH, MSMO1, MTHFD2, MTMR11, MYC, NAV2, NEU1, NFIL3, NOP53, NPC1, NPC2, NSDHL, NTRK2, NUCB2, NUPR1, ORAI3,
P2RX4, P4HB, PBXIP1, PCK2, PDGFC, PDIA4, PDIA6, PHGDH, PLA2G4C, PLD3, PLPP3, POLD4, PSAP, PSAT1, PYCR1, RABAC1, RAP1GAP, RELB, RNMT, RPS4Y1, RRAGD, RUNX1, S100A14, SAT1, SC5D,
SCD, SCGB2A2, SEC14L2, SEL1L, SEL1L3, SELENOP, SERPINA3, SERPINB5, SFTPA2, SFTPB, SFTPC, SHMT2, SIAH2, SLC16A6, SLC1A4, SLC33A1, SLC38A1, SLC3A2, SLC7A1, SLC7A11, SLC7A7, SLC7A8, SMPDL3A, SOX9, SPARCL1,
SPRY1, SQLE, SQSTM1, SREBF1, SREBF2, SSR4, STC2, SYBU, TFF1, TFF3, TMEM41B, TNIP1, TPBG, TPP1, TPSAB1, TRIB3, TRIM16, TSC22D1, TSC22D3, TSKU, TTC3, TUBA1A, TXNIP, UGDH, VAT1,
VEGFA, VGLL4, VPS28, WBP2, WDR45, WIPI1, XBP1, XPOT, YBX3, YIF1A, ZHX2

Down-regulated or lower (246):
AASDHPPT ABCD3 ADD3 AKAP7 ALDH7A1 ANP32A ANP32E ARPC5L ASF1B ASPM ASRGL1 ATAD2 ATP5MC3 AURKA BAZ1A BIRC5 BUB1 CBR3 CCDC86 CCNA2 CCNB1 CCNB2 CCNE1 CCNE2 CCNF
CDC20 CDC25A CDC42 CDC42SE1 CDC45 CDC7 CDCA3 CDCA8 CDH2 CDK1 CDKN2C CDKN3 CENPN CEP55 CITED2 CKB CMC2 CNOT7 CNOT9 COL4A5 COPS4 CRISP3 CSE1L CTPS1 CXCL11
CXCL9 CYCS DBF4 DCK DEFA4 DEPDC1 DHRS11 DHRS2 DLD DLGAP5 DNAJA1 DNAJB1 DNAJC9 DNM1L DONSON DPYD DSCC1 E2F8 EED EEF1E1 EFEMP1 ELANE EMC8 EPB41L2 ESPL1
EXO1 EXOSC9 EZH2 FAM111A FAM162A FANCI FASTKD1 FBXO5 FEN1 FGFR3 FNBP1 G3BP1 GBP1 GINS1 GINS2 GMNN GOLGA8A GTF2A2 GTSE1 GYS1 HACD2 HIGD1A HJURP HMMR HOXA10
HSPA8 ID1 ID3 IDH3A INTS8 JPT1 KCNJ16 KIF11 KIF14 KIF15 KIF18A KIF18B KIF20A KIF23 KIF2C KIF4A KIFC1 KPNA2 KRT7 LAPTM4B LDHB LMNB1 LSM6 LYPD1 MAD2L1
MAGEA12 MAGEA3 MAGEA6 MARCKS MBD2 MCM10 MELK MIS18A MKI67 MPHOSPH9 MRPL20 MRPL35 MRPS2 MSH2 MYBL1 MYBL2 MYCBP NAA15 NCAPD3 NCAPG NCAPG2 NCAPH NDC80 NEIL3 NEK2
NELL2 NOP16 NUP93 NUSAP1 OIP5 ORC5 PA2G4 PARPBP PBK PCLAF PEX3 PGAM1 PIMREG PIN1 PLK1 PLK2 PNMA8A PNO1 POLE2 POLR3K PPP2R1B PRC1 PRIM1 PRKAR2B PRKCA
PRPF4 PSMD6 PSME3 PSRC1 PTGER2 PTGER4 PTTG1 PUDP RACGAP1 RAD51 RAD54B RELN RFC5 RGS2 RHOBTB3 RNF128 RPP40 RRM2 RRP1B RRS1 S100A8 S100A9 SAXO6 SFPQ SHCBP1
SHQ1 SKA1 SLBP SLC14A1 SLC26A2 SLIRP SMC2 SMS SNRNP25 SNRPA1 SNX10 SPC25 SPDL1 SRRM1 SRSF3 SRSF7 STMN1 TACC3 TAX1BP3 TFPI2 TFRC TGFB1 THAP11 THBS1 TIGAR
TK1 TMPO TOB1 TPX2 TRHDE TRIM14 TRIP13 TUBB4B TUBG1 TYMS UBE2N UBE2S UMPS UTP3 VDAC3 VRK1 WT1 ZNF512B ZWILCH ZWINT ZYX
